Organism: Homo sapiens
Source: Enrichr library LINCS L1000 Chem Pert
Set type: genes differentially expressed after treatment with a drug or compound
Resource: https://clue.io/

Up-regulated or higher (106):
ERG, CCDC144A, PRDX6, ISG20L2, TAPBPL, CXCL11, MBOAT7, ZNF586, CLPX, CUL4B, CLN3, PWP1, IFNA14, ADAP1, CPS1-IT1, CXCL10, CFAP68, AFF3, MSX1, MELK, ITIH4, SMYD3, CYP2A7, MARS1, ITGA4,
CD81, ABI2, NOTCH1, CCDC15, BRD3OS, PSMD9, ATP11B, ARFIP1, CA12, CAPN10, CBFA2T2, SOX11, BCL11A, AGK, DICER1, TRAPPC6A, CRYGC, ABL1, BTD, GPR161, HSPH1, TMEM258, ARID5B, CPS1, DBP,
CIAPIN1, GOSR1, APOE, AMDHD2, HMBS, FAM184A, GATA3, PAFAH1B1, ANK1, ZC3H7B, LONP2, NOL3, MBNL1, CFAP45, MTCL1, ANKRD12, ASPHD1, BBX, IGHM, CLOCK, ERG28, ADH5, CASQ2, CYTH1, GNB5,
ALDH1A2, GSTZ1, CYP1A2, AAGAB, RASGRF1, CHRDL1, PTK2B, CDK5R1, GHITM, ANKRA2, FN1, CCL8, NAXD, BTG3, PKIG, CLCN7, ATP2C1, EP300, DSG2, HSP90B1, NUP210, PLS1, CILP, CYLD, STMN1,
ARHGAP28, ESRRB, BATF, ATP5MG, ACOT9, POLD4

Down-regulated or lower (105):
- ABHD2 (abhydrolase domain containing 2, acylglycerol lipase)
- ADCY2 (adenylate cyclase 2)
- ADM (adrenomedullin)
- AIF1 (allograft inflammatory factor 1)
- AIP (AHR interacting HSP90 co-chaperone)
- AKR1C1 (aldo-keto reductase family 1 member C1)
- AKT1 (AKT serine/threonine kinase 1)
- ANGPTL4 (angiopoietin like 4)
- AP1S1 (adaptor related protein complex 1 subunit sigma 1)
- APBB2 (amyloid beta precursor protein binding family B member 2)
- ARF1 (ARF GTPase 1)
- ARID4A (AT-rich interaction domain 4A)
- ARL3 (ARF like GTPase 3)
- ARL6IP4 (ARF like GTPase 6 interacting protein 4)
- ASPM (assembly factor for spindle microtubules)
- B4GALT7 (beta-1,4-galactosyltransferase 7)
- BABAM1 (BRISC and BRCA1 A complex member 1)
- BLTP2 (bridge-like lipid transfer protein family member 2)
- BLVRA (biliverdin reductase A)
- BNIP3L (BCL2 interacting protein 3 like)
- C6 (complement C6)
- CCN2 (cellular communication network factor 2)
- CCPG1 (cell cycle progression 1)
- CDKN2D (cyclin dependent kinase inhibitor 2D)
- CEP57 (centrosomal protein 57)
- CHMP6 (charged multivesicular body protein 6)
- CHRD (chordin)
- CLPTM1 (CLPTM1 regulator of GABA type A receptor forward trafficking)
- CNOT8 (CCR4-NOT transcription complex subunit 8)
- COBLL1 (cordon-bleu WH2 repeat protein like 1)
- COLGALT2 (collagen beta(1-O)galactosyltransferase 2)
- CORO1A (coronin 1A)
- CPNE6 (copine 6)
- CTTN (cortactin)
- DCAF8 (DDB1 and CUL4 associated factor 8)
- DICER1 (dicer 1, ribonuclease III)
- DIPK2B (divergent protein kinase domain 2B)
- DNAL4 (dynein axonemal light chain 4)
- DOC2B (double C2 domain beta)
- DPP6 (dipeptidyl peptidase like 6)
- DPT (dermatopontin)
- DSP (desmoplakin)
- DTNB (dystrobrevin beta)
- DUSP3 (dual specificity phosphatase 3)
- DZIP1 (DAZ interacting zinc finger protein 1)
- ELK4 (ETS transcription factor ELK4)
- EPB41L1 (erythrocyte membrane protein band 4.1 like 1)
- EXTL3 (exostosin like glycosyltransferase 3)
- FLNB (filamin B)
- FOLR1 (folate receptor alpha)
- FOLR3 (folate receptor gamma)
- FXYD7 (FXYD domain containing ion transport regulator 7)
- GABBR2 (gamma-aminobutyric acid type B receptor subunit 2)
- GABRE (gamma-aminobutyric acid type A receptor subunit epsilon)
- GART (phosphoribosylglycinamide formyltransferase, phosphoribosylglycinamide synthetase, phosphoribosylaminoimidazole synthetase)
- GFER (growth factor, augmenter of liver regeneration)
- GM2A (ganglioside GM2 activator)
- GOLPH3 (golgi phosphoprotein 3)
- GPX1 (glutathione peroxidase 1)
- GUF1 (GTP binding elongation factor GUF1)
- HAUS5 (HAUS augmin like complex subunit 5)
- HDAC6 (histone deacetylase 6)
- HDC (histidine decarboxylase)
- HLA-DRA (major histocompatibility complex, class II, DR alpha)
- HS3ST1 (heparan sulfate-glucosamine 3-sulfotransferase 1)
- HSF1 (heat shock transcription factor 1)
- ICAM3 (intercellular adhesion molecule 3)
- ITFG1 (integrin alpha FG-GAP repeat containing 1)
- ITGBL1 (integrin subunit beta like 1)
- JADE2 (jade family PHD finger 2)
- KCND3 (potassium voltage-gated channel subfamily D member 3)
- KLHL22 (kelch like family member 22)
- LMX1B (LIM homeobox transcription factor 1 beta)
- LOC100170939
- LPGAT1 (lysophosphatidylglycerol acyltransferase 1)
- MAGI1 (membrane associated guanylate kinase, WW and PDZ domain containing 1)
- METTL4 (methyltransferase 4, N6-adenosine)
- MRPL19 (mitochondrial ribosomal protein L19)
- NALF2 (NALCN channel auxiliary factor 2)
- NOC2L (NOC2 like nucleolar associated transcriptional repressor)
- NOS2 (nitric oxide synthase 2)
- NPC1 (NPC intracellular cholesterol transporter 1)
- NRAS (NRAS proto-oncogene, GTPase)
- OGFRL1 (opioid growth factor receptor like 1)
- PLEKHH3 (pleckstrin homology, MyTH4 and FERM domain containing H3)
- PMAIP1 (phorbol-12-myristate-13-acetate-induced protein 1)
- PSMG1 (proteasome assembly chaperone 1)
- RBM15B (RNA binding motif protein 15B)
- RBM6 (RNA binding motif protein 6)
- REEP5 (receptor accessory protein 5)
- RFX5 (regulatory factor X5)
- RPAP1 (RNA polymerase II associated protein 1)
- RXYLT1 (ribitol xylosyltransferase 1)
- SESN1 (sestrin 1)
- SHB (SH2 domain containing adaptor protein B)
- SMNDC1 (survival motor neuron domain containing 1)
- TACC2 (transforming acidic coiled-coil containing protein 2)
- TCEA2 (transcription elongation factor A2)
- TMEM242 (transmembrane protein 242)
- TNIP1 (TNFAIP3 interacting protein 1)
- TRMT13 (tRNA methyltransferase 13)
- URI1 (URI1 prefoldin like chaperone)
- VARS1 (valyl-tRNA synthetase 1)
- WASHC3 (WASH complex subunit 3)
- XPO7 (exportin 7)

Set: CPC006 VCAP 6H-16beta-bromoandrosterone-11.1
